Organism: Homo sapiens
Source: Harmonizome dataset LINCS L1000 CMAP Signatures of Differentially Expressed Genes for Small Molecules
Set type: small molecule perturbation
Association: gene-small molecule associations by differential expression of gene following small molecule perturbation
Measurement: gene expression by L1000 assay

Increased expression (22):
1060P11.3, ABHD4, ACKR3, ALDH3A1, CEBPA, CFD, COL11A1, DACT1, FBLN1, HMGCS1, HMOX1, MAGEA3, ME1, PCBP2, PIR, PSD3, PSMB9, RAB31, SCD, SEMA6A, TSC22D3, VCAN

Decreased expression (21):
- ANPEP (alanyl aminopeptidase, membrane)
- CAMK2N1 (calcium/calmodulin dependent protein kinase II inhibitor 1)
- CAV2 (caveolin 2)
- CPA3 (carboxypeptidase A3)
- CXCL14 (C-X-C motif chemokine ligand 14)
- DLC1 (DLC1 Rho GTPase activating protein)
- FCER1A (Fc epsilon receptor Ia)
- FOSL1 (FOS like 1, AP-1 transcription factor subunit)
- GALNT6 (polypeptide N-acetylgalactosaminyltransferase 6)
- IER3 (immediate early response 3)
- LPL (lipoprotein lipase)
- MAFF (MAF bZIP transcription factor F)
- MMP7 (matrix metallopeptidase 7)
- MRPS2 (mitochondrial ribosomal protein S2)
- PAEP (progestagen associated endometrial protein)
- PEA15 (proliferation and apoptosis adaptor protein 15)
- PNMA2 (PNMA family member 2)
- POLE2 (DNA polymerase epsilon 2, accessory subunit)
- RETREG1 (reticulophagy regulator 1)
- SLC20A1 (solute carrier family 20 member 1)
- SLC43A3 (solute carrier family 43 member 3)

Set: BRD-K08799216_pelitinib_BT20_24_h_0.04_um
